Organism: Homo sapiens
Source: Enrichr library LINCS L1000 Chem Pert
Set type: genes differentially expressed after treatment with a drug or compound
Resource: https://clue.io/

Up-regulated or higher (52):
AAMDC ACAA2 ACO2 ADRA2A ADRA2B ANXA7 APBA1 APEH APOBEC3A APOBEC3B ARFIP1 ATP2B1 BCAP29 BTBD2 BTF3P11 CCDC144A CLEC4A CLSTN3 CRTC1 CYP1A2 CYP2E1 DNAJA2 DNMT3L EDA EHD2
EPS15 ETV2 HAUS5 HIGD1B HIGD2A HTR5A IL16 IL17RC INF2 ING1 INVS ITGAE ITGB4 KLF3-AS1 LAP3 LGI1 LMO4 NR0B1 NR0B2 PCDH1 PNLIPRP2 PTK2B RETREG2 RNF34 SCCPDH
TRIM13 WIPF2

Down-regulated or lower (75):
- EIF4EBP1 (eukaryotic translation initiation factor 4E binding protein 1)
- GABBR1 (gamma-aminobutyric acid type B receptor subunit 1)
- SMC4 (structural maintenance of chromosomes 4)
- TCERG1 (transcription elongation regulator 1)
- GPRASP3 (G protein-coupled receptor associated sorting protein family member 3)
- CRYGC (crystallin gamma C)
- GGTLC2 (gamma-glutamyltransferase light chain 2)
- CDC16 (cell division cycle 16)
- CDKL5 (cyclin dependent kinase like 5)
- CPNE6 (copine 6)
- CPS1 (carbamoyl-phosphate synthase 1)
- GSTZ1 (glutathione S-transferase zeta 1)
- WASF3 (WASP family member 3)
- CIAO3 (cytosolic iron-sulfur assembly component 3)
- AMD1 (adenosylmethionine decarboxylase 1)
- CACYBP (calcyclin binding protein)
- DAXX (death domain associated protein)
- CARMIL1 (capping protein regulator and myosin 1 linker 1)
- SACK1E (scaffolding CK1 anchoring protein E)
- DCAKD (dephospho-CoA kinase domain containing)
- GPX7 (glutathione peroxidase 7)
- ABCA6 (ATP binding cassette subfamily A member 6)
- LDAH (lipid droplet associated hydrolase)
- TRAM2 (translocation associated membrane protein 2)
- DSCC1 (DNA replication and sister chromatid cohesion 1)
- ALOX12 (arachidonate 12-lipoxygenase, 12S type)
- XBP1 (X-box binding protein 1)
- GPR161 (G protein-coupled receptor 161)
- APP (amyloid beta precursor protein)
- TGFBR2 (transforming growth factor beta receptor 2)
- COL11A1 (collagen type XI alpha 1 chain)
- AQP1 (aquaporin 1 (Colton blood group))
- TFAP2A (transcription factor AP-2 alpha)
- FOLH1 (folate hydrolase 1)
- ASB1 (ankyrin repeat and SOCS box containing 1)
- BZW1 (basic leucine zipper and W2 domains 1)
- ALOX12B (arachidonate 12-lipoxygenase, 12R type)
- ATP1A1 (ATPase Na+/K+ transporting subunit alpha 1)
- ANXA5 (annexin A5)
- COL5A1 (collagen type V alpha 1 chain)
- ADAMTS7 (ADAM metallopeptidase with thrombospondin type 1 motif 7)
- IARS2 (isoleucyl-tRNA synthetase 2, mitochondrial)
- CDKN2D (cyclin dependent kinase inhibitor 2D)
- ARL1 (ARF like GTPase 1)
- H2AC6 (H2A clustered histone 6)
- STAT5B (signal transducer and activator of transcription 5B)
- ABCA5 (ATP binding cassette subfamily A member 5)
- COL10A1 (collagen type X alpha 1 chain)
- ADGRA2 (adhesion G protein-coupled receptor A2)
- AKT1 (AKT serine/threonine kinase 1)
- CALU (calumenin)
- FUBP1 (far upstream element binding protein 1)
- ADGRE3 (adhesion G protein-coupled receptor E3)
- CAPNS1 (calpain small subunit 1)
- TIMM17B (translocase of inner mitochondrial membrane 17B)
- PIGB (phosphatidylinositol glycan anchor biosynthesis class B)
- SATB1 (SATB homeobox 1)
- RNF128 (ring finger protein 128)
- GUCY1A2 (guanylate cyclase 1 soluble subunit alpha 2)
- BCL6 (BCL6 transcription repressor)
- PTPRC (protein tyrosine phosphatase receptor type C)
- IQGAP1 (IQ motif containing GTPase activating protein 1)
- GPR22 (G protein-coupled receptor 22)
- TRAPPC6A (trafficking protein particle complex subunit 6A)
- GNB3 (G protein subunit beta 3)
- FXYD3 (FXYD domain containing ion transport regulator 3)
- CLINT1 (clathrin interactor 1)
- PUF60 (poly(U) binding splicing factor 60)
- GABRG2 (gamma-aminobutyric acid type A receptor subunit gamma2)
- EED (embryonic ectoderm development)
- FGF18 (fibroblast growth factor 18)
- ATP2C1 (ATPase secretory pathway Ca2+ transporting 1)
- SH3BP5 (SH3 domain binding protein 5)
- GNA11 (G protein subunit alpha 11)
- IKBKE (inhibitor of nuclear factor kappa B kinase subunit epsilon)

Set: CPC006 HCC515 24H-sirolimus-10.0
